CRCGN008_HEPG2_24H:J09
Homo sapiens, Harmonizome dataset Carcinogenome Chemical Perturbation Carcinogenicity Signatures

disodium 2-({4-[ethyl(3-sulfonatobenzyl)amino]phenyl}{4-[ethyl(3-sulfonatobenzyl)iminio]-2,5-cyclohexadien-1-ylidene}methyl)-5-hydroxybenzenesulfonate 5.07 um perturbation at 24 h in HEPG2 (Carcinogenome)

Set type: small molecule perturbation
Association: gene-small molecule perturbation associations by differential expression of gene following small molecule perturbation
Measurement: gene expression by L1000 assay

Increased expression (26):
CHN1 E2F2 ADRB2 PLS1 P4HTM NMU CDPF1 ARL4C CASP2 CYCS XPNPEP1 BIRC2 TMEM45A METRN RFNG CNPY3 POLR2K SMU1 UBE2M PRX ZIM3 CHEK2 CRK ANKFY1 CEP57
EIF2S3

Decreased expression (26):
- IARS2 (isoleucyl-tRNA synthetase 2, mitochondrial)
- ABCB6 (ATP binding cassette subfamily B member 6 (LAN blood group))
- TIMM9 (translocase of inner mitochondrial membrane 9)
- FASTKD5 (FASTK mitochondrial RNA regulator 5)
- SLC5A6 (solute carrier family 5 member 6)
- GNAS (GNAS complex locus)
- HLA-DMA (major histocompatibility complex, class II, DM alpha)
- FIS1 (fission, mitochondrial 1)
- PKIG (cAMP-dependent protein kinase inhibitor gamma)
- SLC35F2 (solute carrier family 35 member F2)
- ACAA1 (acetyl-CoA acyltransferase 1)
- SNX11 (sorting nexin 11)
- HNMT (histamine N-methyltransferase)
- ALDH1A1 (aldehyde dehydrogenase 1 family member A1)
- NRIP1 (nuclear receptor interacting protein 1)
- CYP7B1 (cytochrome P450 family 7 subfamily B member 1)
- RERGL (RERG like)
- CDC25B (cell division cycle 25B)
- SIL1 (SIL1 nucleotide exchange factor)
- FOXN2 (forkhead box N2)
- PHOX2B (paired like homeobox 2B)
- PLA2G15 (phospholipase A2 group XV)
- SLCO5A1 (solute carrier organic anion transporter family member 5A1)
- AKR1C3 (aldo-keto reductase family 1 member C3)
- TMOD2 (tropomodulin 2)
- ATG9A (autophagy related 9A)
